Organism: Homo sapiens
Source: Harmonizome dataset Tahoe Therapeutics Tahoe 100M Perturbation Atlas
Set type: drug perturbation
Association: gene-drug perturbation associations by differential expression of gene following drug perturbation
Measurement: gene expression by RNA-seq

Increased expression (100):
- ERRFI1 (ERBB receptor feedback inhibitor 1)
- NDRG1 (N-myc downstream regulated 1)
- NRXN3 (neurexin 3)
- TGFBI (transforming growth factor beta induced)
- ZC3HAV1 (zinc finger CCCH-type containing, antiviral 1)
- VEGFA (vascular endothelial growth factor A)
- COL6A3 (collagen type VI alpha 3 chain)
- NAMPT (nicotinamide phosphoribosyltransferase)
- STC1 (stanniocalcin 1)
- CD44 (CD44 molecule (IN blood group))
- MYH9 (myosin heavy chain 9)
- TIMP3 (TIMP metallopeptidase inhibitor 3)
- GOLGB1 (golgin B1)
- FAM13A (family with sequence similarity 13 member A)
- AKAP9 (A-kinase anchoring protein 9)
- CALD1 (caldesmon 1)
- SEMA5A (semaphorin 5A)
- EGFR (epidermal growth factor receptor)
- TTC3 (tetratricopeptide repeat domain 3)
- ESYT2 (extended synaptotagmin 2)
- EXOC4 (exocyst complex component 4)
- GBE1 (1,4-alpha-glucan branching enzyme 1)
- ITGA2 (integrin subunit alpha 2)
- ARRDC3 (arrestin domain containing 3)
- CDK6 (cyclin dependent kinase 6)
- UBC (ubiquitin C)
- NEDD4L (NEDD4 like E3 ubiquitin protein ligase)
- SOD2 (superoxide dismutase 2)
- LOX (lysyl oxidase)
- GLIS3 (GLIS family zinc finger 3)
- MARCHF6 (membrane associated ring-CH-type finger 6)
- IQGAP1 (IQ motif containing GTPase activating protein 1)
- AHR (aryl hydrocarbon receptor)
- ARHGAP24 (Rho GTPase activating protein 24)
- VEGFC (vascular endothelial growth factor C)
- SPTBN1 (spectrin beta, non-erythrocytic 1)
- AP3B1 (adaptor related protein complex 3 subunit beta 1)
- GAPDH (glyceraldehyde-3-phosphate dehydrogenase)
- IMMP2L (inner mitochondrial membrane peptidase subunit 2)
- NPM1 (nucleophosmin 1)
- AGAP1 (ArfGAP with GTPase domain, ankyrin repeat and PH domain 1)
- BBS9 (Bardet-Biedl syndrome 9)
- IL6ST (interleukin 6 cytokine family signal transducer)
- ARB2A (ARB2 cotranscriptional regulator A)
- SAMD4A (sterile alpha motif domain containing 4A)
- ETS1 (ETS proto-oncogene 1, transcription factor)
- HYCC1 (hyccin PI4KA lipid kinase complex subunit 1)
- SLC2A3 (solute carrier family 2 member 3)
- LRRFIP1 (LRR binding FLII interacting protein 1)
- MSN (moesin)
- LAMC1 (laminin subunit gamma 1)
- COG6 (component of oligomeric golgi complex 6)
- SLC5A3 (solute carrier family 5 member 3)
- HSP90AB1 (heat shock protein 90 alpha family class B member 1)
- APP (amyloid beta precursor protein)
- CA12 (carbonic anhydrase 12)
- FNIP1 (folliculin interacting protein 1)
- HUWE1 (HECT, UBA and WWE domain containing E3 ubiquitin protein ligase 1)
- AUTS2 (activator of transcription and developmental regulator AUTS2)
- SMYD3 (SET and MYND domain containing 3)
- ECE1 (endothelin converting enzyme 1)
- SMAD3 (SMAD family member 3)
- TFPI (tissue factor pathway inhibitor)
- MBD5 (methyl-CpG binding domain protein 5)
- PLOD2 (procollagen-lysine,2-oxoglutarate 5-dioxygenase 2)
- RUNX1 (RUNX family transcription factor 1)
- IL6 (interleukin 6)
- UTY (ubiquitously transcribed tetratricopeptide repeat containing, Y-linked)
- ZNF638 (zinc finger protein 638)
- SSBP2 (single stranded DNA binding protein 2)
- DYNC1H1 (dynein cytoplasmic 1 heavy chain 1)
- FTH1 (ferritin heavy chain 1)
- MYADM (myeloid associated differentiation marker)
- EXOC6B (exocyst complex component 6B)
- ATP2B1 (ATPase plasma membrane Ca2+ transporting 1)
- SLC38A2 (solute carrier family 38 member 2)
- CYLD (CYLD lysine 63 deubiquitinase)
- FNDC3B (fibronectin type III domain containing 3B)
- SETBP1 (SET binding protein 1)
- USP9Y (ubiquitin specific peptidase 9 Y-linked)
- SETD5 (SET domain containing 5)
- ATP2B4 (ATPase plasma membrane Ca2+ transporting 4)
- BRIP1 (BRCA1 interacting DNA helicase 1)
- PDXDC1 (pyridoxal dependent decarboxylase domain containing 1)
- FNDC3A (fibronectin type III domain containing 3A)
- PSD3 (pleckstrin and Sec7 domain containing 3)
- TNIP1 (TNFAIP3 interacting protein 1)
- EFNA5 (ephrin A5)
- SNX13 (sorting nexin 13)
- LNPEP (leucyl and cystinyl aminopeptidase)
- ANO6 (anoctamin 6)
- TRIO (trio Rho guanine nucleotide exchange factor)
- EEF2 (eukaryotic translation elongation factor 2)
- WNT5A (Wnt family member 5A)
- PLEC (plectin)
- GFPT2 (glutamine--fructose-6-phosphate transaminase 2)
- EIF4G2 (eukaryotic translation initiation factor 4 gamma 2)
- RICTOR (RPTOR independent companion of MTOR complex 2)
- HOOK2 (hook microtubule tethering protein 2)
- HNRNPC (heterogeneous nuclear ribonucleoprotein C)

Decreased expression (100):
VIM TMSB10 IGFBP3 SERPINE2 FN1 HSPA5 TMEM158 PTMA PRSS23 MT2A VCL COL1A2 F3 TPM4 RPL35A SEPTIN7 ACTG1 RPLP1 ENO1 CYP1B1 HLA-B NAV1 EIF1 RPL34 HLA-C
ARPC2 FTL TOP2A SDC4 OGA MAP1B P4HA2 PDE4D RPL31 COL1A1 SCD RHEB ANXA2 COL7A1 TPX2 HMGB2 LMAN1 GNB1 CST3 HLA-A RPS16 CXCL8 ARF1 OXR1 GNAS
TMSB4X VPS72 CAVIN1 ITGA5 SERPINE1 LAMB3 MARCKS GLS2 MYL12A PGK1 SPARC GARS1 TUBA1B CAV1 RAD21 YWHAZ YWHAB ZMYND8 CCDC88A HMGB1 RPS29 POTEF RPL28 MTPN LGALS1
RPS12 NAP1L1 S100A9 PSMA7 CALM1 COPB2 RPL13A RPL12 ARL6IP1 ANLN ATP1B3 RERE P4HB TUBB S100A6 IGFBP6 TFPI2 RPL38 DDX17 FAM162A IGFBP5 APOLD1 NSD2 ERO1A JMJD1C

Gene list: AZD-8055_SW 1088
AZD-8055 perturbation in SW 1088 cell line (Tahoe Therapeutics)
